Organism: Homo sapiens
Source: Enrichr library Disease Perturbations from GEO
Set type: genes differentially expressed in disease samples or models against controls
Resource: http://www.ncbi.nlm.nih.gov/geo/

Up-regulated or higher (273):
ACSL1, ACTR2, ACTR3, ADAR, ADD3, ADPGK, ALOX5AP, ANXA1, AQP9, ARGLU1, ARL6IP5, ARPC3, ARPC5, ATP5PB, B2M, BLOC1S5, BNIP3L, C6orf62, CAB39, CALM2, CAPN2, CAPZA1, CASP8, CCR1, CD164,
CD302, CD46, CD48, CD55, CDC42SE1, CDKN1B, CELF2, CHCHD2, CLEC7A, CMTM6, CNBP, COPB1, CRBN, CRLF3, CSF2RB, CTSS, CYAT1, DAZAP2, DCP2, DDX17, DDX5, DEFA3, DEK, DENND10, DUSP1,
DUSP6, DYNLT1, EEF1A1, EIF3E, EIF4A2, EIF4G2, EVI2A, EVI2B, F13A1, FAM120A, FAM8A1, FBXL5, FCGR2A, FCGR2C, FCGR3A, FCGR3B, FGL2, FTH1, FYB1, GABARAPL2, GBP1, GBP2, GCA, GCH1, GNG10,
GOLGA7, GOLGA8H, GSTO1, H2AC19, H2AC6, H3-3B, H3P6, HADHB, HBA1, HBB, HCAR3, HECA, HERC5, HIF1A, HLA-DRA, HLA-DRB1, HLA-F, HMGB1, HNRNPA1P10, HSD17B11, IFI16, IFI44L, IFIT1, IFIT2, IFIT3,
IFITM1, IFNGR1, IGLV1-44, IL18RAP, IL7R, INTS8, IRAG2, IRF2, ISCU, ISG15, ISG20, ITK, KARS1, KCNJ2, LAPTM4A, LBR, LGALS1, LMBRD1, LPGAT1, LTA4H, LY96, LYN, LYZ, MAFB, MARCHF8,
MAT2B, MBNL1, MCL1, MEGF9, METTL9, MFSD1, MIR21, MMD, MNDA, MORF4L1, MPPE1, MS4A6A, MSRB1, MT1HL1, MT2A, MX1, MX2, MXI1, MYL12B, NAMPT, NARS1, NBPF10, NBPF15, NCF1, NCOA4,
NEK7, NPC2, NPTN, OASL, OSBPL8, P2RY13, PABPC1, PECAM1, PELI1, PF4, PHF11, PLSCR1, PLXNC1, PNISR, PNRC1, PNRC2, PPBP, PPIA, PPP1CC, PPP2CA, PPP4R1, PPT1, PRKAR1A, PRKAR2B, PSMA6,
PTP4A2, PTPRC, QPCT, RAB1A, RAB31, RAB5IF, RAP1B, RBM39, RBM47, RBPJ, RESF1, RGS19, RGS2, RNASE6, RNF13, RPL11, RPL15, RPL17, RPL23A, RPL27, RPL32, RPL36AL, RPL39, RPL4, RPL5,
RPL7, RPL9, RPLP0, RPS11, RPS15A, RPS18, RPS23, RPS24, RPS26, RPS29, RPS3A, RPS4Y1, RPSA, RSAD2, RSRP1, RTN4, S100A8, SACM1L, SARAF, SAT1, SDCBP, SELENOF, SELENOT, SELL, SERINC1,
SERPINB1, SET, SF3B1, SH3BGRL, SHOC2, SLC31A2, SLC38A2, SLPI, SMCHD1, SNX10, SP110, SRGN, SRP9, STAG2, STAT1, SUZ12, TDP2, TLR2, TM9SF2, TMA7, TMBIM4, TMEM123, TMEM59, TNFAIP6, TNFRSF1A,
TNFSF10, TPT1, TRIM22, TSC22D3, TUT7, TXNIP, TXNL1, UBC, UBE2D3, USP15, USP3, VCAN, VNN2, VPS26A, VPS4B, WASHC2C, WIPF1, XPO1, YPEL5, ZBTB18, ZC3H11A, ZFAND5, ZFP36L2

Down-regulated or lower (327):
CA11, KLF2, POLR2J, GSTK1, HK1, TRAP1, HLA-DQA1, TUBA1A, PIK3C2B, HLA-C, EIF4A3, SND1, BIN2, RAD23A, BLVRB, MARCHF2, TLN1, EMP3, VPS28, FNBP1, GPX1, HBG2, IL2RG, PIH1D1, ZYX,
FLOT1, SLC12A7, GYPC, RPS5, RPS16, FCER1G, FXYD5, RPS6, MYL12A, USB1, SYT13, RAC2, HNRNPA2B1, ASXL2, RPL37A, CTDNEP1, ATP1B3, HCLS1, PPP2R1A, DMWD, PIM1, FCMR, WAS, EIF4A1, GARS1,
IFNGR2, LY6E, SNRPB, CD37, LTB, SUN2, LCP1, R3HDM4, RPS13, GPX4, LSP1, CHPT1, PDIA3, GAPDH, ENO1, MYO1F, RUNX3, TRAJ17, NOTCH2NLA, CCND3, TALDO1, DIAPH1, SNCA, RNF10, AATF,
CST7, SLC25A6, DMTN, S100A6, TAPBP, MIF, ATP6V0D1, RNASET2, PPP1CA, OPHN1, PIK3CD, HSP90AB1, HLA-B, SELENBP1, S100A4, ATP6V0C, FLOT2, SEPTIN9, PTMA, FPR1, NPIPB5, NDRG1, RPL41, RPS28, UBB,
CCL5, S100A11, CSK, ICAM3, CDC25B, IFITM2, ARHGDIB, CS, AHSP, RPL14, EVL, ARRB2, GMPR, ANXA6, HLA-DPA1, CX3CR1, UCP2, NUCLEOLIN, IL2RB, RNH1, TRAC, RBM38, SULT1A2, SH3BGRL3, RPL10A,
INPP5D, PTPRCAP, TNFRSF1B, RPL13AP6, FMNL1, PTPRO, ITGB2, TRDV3, ANXA2, CORO1A, CAPNS1, HSPA1A, SLC4A1, JUND, EEF1G, IFITM3, PCBP2, MYL4, HBD, CNN2, SULT1A1, HSPA8, ICAM2, PFN1, SORL1,
TESC, RPS2, CFL1, RPL13A, ARHGEF18, SELPLG, TMSB10, ATF4, LAPTM5, GABARAP, NHERF1, NQO2, CIDEB, NDUFA3, CYBA, NDUFS6, ACTG1, C1orf216, TARP, HLA-E, MICU1, RHOF, ACTB, TMSB4X, NDUFS2,
CXCR1, HBQ1, SERF2, MID1IP1, IMP3, RPL27A, MRPL28, PLAC8, MYH9, RAB8A, RACK1, RPS3, RPL18, CLC, ARHGEF2, RPL38, HCK, HAX1, VPS52, RPS15, IFI27, RPL30, RXRA, CD74, CSF3R,
PTGIR, TMBIM6, RNF44, SERPINA1, LBH, FCN1, BAG6, EIF3CL, VASP, FLNA, MSN, AQP5, XPO6, RPS27A, IL10RA, COLGALT1, ERP29, PTPN6, ADA2, TSC1, PGD, LARS1, CPNE1, TAGLN2, DPEP2,
PUF60, MMP9, HUWE1, PBX2, TUBA1C, NOTCH1, NKG7, CD63, MKNK2, GID8, CD3E, RPL19, CD2, RPL8, RPL28, RHOA, HLA-DRB5, SLC7A7, TMEM147-AS1, LRP10, RPL3, RPL18AP3, TUBA1B, FKSG49, NOD1,
UBA1, FTL, YWHAB, HLA-J, CD247, RPS25, SSR4, CCNP, HLA-G, MBOAT7, GATAD2A, RPL13, ATP6V1F, VIM, COA3, CUTA, GNB2, HLA-DPB1, MAST3, IER2, TRGC2, UBA52, SLC25A3, ARPC1B, DOK2,
PABPC3, RPL12, PSMC1, ADIPOR1, PSMB9, SASH3, RPS6KA1, AFTPH, RPL29, ZRSR2, OAZ1, RHOG, CAP1, ATP5F1E, AP2S1, ALAS2, RPL7A, HAUS2, MLPH, LCK, MAP2K3, CAPZB, SECTM1, GNLY, HLA-A,
RPS14P3, PTMAP5, PADI2, EEF2, CALM3, DYNLRB1, ASCC2, TPSD1, CRMP1, HSPA5, C5AR1, BASP1, PTPN7, TBX21, S100A10, PRDX6, LASP1, IGK, CD53, RPS20, RPS4X, PRF1, DHRS1, TRBC1, ACTN4,
PLCXD1, RPS19

Set: Huntington's disease DOID-12858 human GSE1751 sample 796
Study: GSE1751
